Organism: Homo sapiens
Source: Enrichr library LINCS L1000 Chem Pert
Set type: genes differentially expressed after treatment with a drug or compound
Resource: https://clue.io/

Up-regulated or higher (113):
- ACO2 (aconitase 2)
- ACTL6B (actin like 6B)
- ACTL7A (actin like 7A)
- ADCK2 (aarF domain containing kinase 2)
- ADCYAP1 (adenylate cyclase activating polypeptide 1)
- ADRA1A (adrenoceptor alpha 1A)
- ADSL (adenylosuccinate lyase)
- AFF1 (ALF transcription elongation factor 1)
- AKAP13 (A-kinase anchoring protein 13)
- ALDH3A1 (aldehyde dehydrogenase 3 family member A1)
- ANK1 (ankyrin 1)
- AOX1 (aldehyde oxidase 1)
- AP2S1 (adaptor related protein complex 2 subunit sigma 1)
- APEH (acylaminoacyl-peptide hydrolase)
- APOE (apolipoprotein E)
- APOF (apolipoprotein F)
- ASAP2 (ArfGAP with SH3 domain, ankyrin repeat and PH domain 2)
- ASPH (aspartate beta-hydroxylase)
- BBS4 (Bardet-Biedl syndrome 4)
- BMP7 (bone morphogenetic protein 7)
- CACNB2 (calcium voltage-gated channel auxiliary subunit beta 2)
- CALY (calcyon neuron specific vesicular protein)
- CASKIN2 (CASK interacting protein 2)
- CCL25 (C-C motif chemokine ligand 25)
- CCND2 (cyclin D2)
- CDHR1 (cadherin related family member 1)
- CEP104 (centrosomal protein 104)
- CEP76 (centrosomal protein 76)
- CEP97 (centrosomal protein 97)
- CFH (complement factor H)
- CPD (carboxypeptidase D)
- CTSS (cathepsin S)
- CYP2E1 (cytochrome P450 family 2 subfamily E member 1)
- DICER1 (dicer 1, ribonuclease III)
- DNMT1 (DNA methyltransferase 1)
- DOCK9 (dedicator of cytokinesis 9)
- DPM2 (dolichyl-phosphate mannosyltransferase subunit 2, regulatory)
- ECD (ecdysoneless cell cycle regulator)
- EMC7 (ER membrane protein complex subunit 7)
- EPOR (erythropoietin receptor)
- ERG (ETS transcription factor ERG)
- ESR1 (estrogen receptor 1)
- FBLN1 (fibulin 1)
- FN1 (fibronectin 1)
- GABRA6 (gamma-aminobutyric acid type A receptor subunit alpha6)
- GABRP (gamma-aminobutyric acid type A receptor subunit pi)
- GAPDH (glyceraldehyde-3-phosphate dehydrogenase)
- GNAT1 (G protein subunit alpha transducin 1)
- GPNMB (glycoprotein nmb)
- GPRASP3 (G protein-coupled receptor associated sorting protein family member 3)
- GYG2 (glycogenin 2)
- GYS1 (glycogen synthase 1)
- HADHA (hydroxyacyl-CoA dehydrogenase trifunctional multienzyme complex subunit alpha)
- HEMK1 (HemK methyltransferase 1, mitochondrial release factors N(5)-glutamine)
- HHLA1 (HHLA1 neighbor of OC90)
- HSP90B1 (heat shock protein 90 beta family member 1)
- HSPA1L (heat shock protein family A (Hsp70) member 1 like)
- HSPH1 (heat shock protein family H (Hsp110) member 1)
- HUS1 (HUS1 checkpoint clamp component)
- IFNGR1 (interferon gamma receptor 1)
- IFRD1 (interferon related developmental regulator 1)
- IFT81 (intraflagellar transport 81)
- IGFBP1 (insulin like growth factor binding protein 1)
- IGHM (immunoglobulin heavy constant mu)
- IL12A (interleukin 12A)
- IL16 (interleukin 16)
- ILK (integrin linked kinase)
- INHBE (inhibin subunit beta E)
- ITPK1 (inositol-tetrakisphosphate 1-kinase)
- JAK3 (Janus kinase 3)
- KCNK5 (potassium two pore domain channel subfamily K member 5)
- KHSRP (KH-type splicing regulatory protein)
- KIF22 (kinesin family member 22)
- KIRREL1 (kirre like nephrin family adhesion molecule 1)
- KNL1 (kinetochore scaffold 1)
- KRT4 (keratin 4)
- L1CAM (L1 cell adhesion molecule)
- LAMA1 (laminin subunit alpha 1)
- LDLRAP1 (low density lipoprotein receptor adaptor protein 1)
- LGR5 (leucine rich repeat containing G protein-coupled receptor 5)
- MAP3K7 (mitogen-activated protein kinase kinase kinase 7)
- MELK (maternal embryonic leucine zipper kinase)
- MGRN1 (mahogunin ring finger 1)
- MRPL15 (mitochondrial ribosomal protein L15)
- NOX1 (NADPH oxidase 1)
- NPM1 (nucleophosmin 1)
- NR4A2 (nuclear receptor subfamily 4 group A member 2)
- NRG1 (neuregulin 1)
- NUBP2 (NUBP iron-sulfur cluster assembly factor 2, cytosolic)
- OGT (O-linked N-acetylglucosamine (GlcNAc) transferase)
- PHGDH (phosphoglycerate dehydrogenase)
- PNP (purine nucleoside phosphorylase)
- PSG3 (pregnancy specific beta-1-glycoprotein 3)
- PTK2B (protein tyrosine kinase 2 beta)
- PTMA (prothymosin alpha)
- RAD50 (RAD50 double strand break repair protein)
- RNH1 (ribonuclease/angiogenin inhibitor 1)
- RRP1B (ribosomal RNA processing 1B)
- SIGLEC8 (sialic acid binding Ig like lectin 8)
- SLC26A1 (solute carrier family 26 member 1)
- SMARCD2 (SWI/SNF related BAF chromatin remodeling complex subunit D2)
- SPICE1 (spindle and centriole associated protein 1)
- ST8SIA2 (ST8 alpha-N-acetyl-neuraminide alpha-2,8-sialyltransferase 2)
- SYNRG (synergin gamma)
- TAPBPL (TAP binding protein like)
- TCF12 (transcription factor 12)
- TGM2 (transglutaminase 2)
- TGM3 (transglutaminase 3)
- TJAP1 (tight junction associated protein 1)
- WFDC8 (WAP four-disulfide core domain 8)
- ZNF821 (zinc finger protein 821)
- ZNF83 (zinc finger protein 83)
- ZSCAN32 (zinc finger and SCAN domain containing 32)

Down-regulated or lower (99):
- ANPEP (alanyl aminopeptidase, membrane)
- ATXN2L (ataxin 2 like)
- ANGEL2 (angel homolog 2)
- ARID5B (AT-rich interaction domain 5B)
- CA12 (carbonic anhydrase 12)
- ANAPC5 (anaphase promoting complex subunit 5)
- ABCC8 (ATP binding cassette subfamily C member 8)
- PGRMC1 (progesterone receptor membrane component 1)
- ADCY2 (adenylate cyclase 2)
- BUB1B (BUB1 mitotic checkpoint serine/threonine kinase B)
- SSBP2 (single stranded DNA binding protein 2)
- XBP1 (X-box binding protein 1)
- BZW1 (basic leucine zipper and W2 domains 1)
- ADAM17 (ADAM metallopeptidase domain 17)
- ACAT2 (acetyl-CoA acetyltransferase 2)
- GMNN (geminin DNA replication inhibitor)
- TMCO1 (transmembrane and coiled-coil domains 1)
- ESS2 (ess-2 spliceosome associated protein)
- FOXI1 (forkhead box I1)
- GZMA (granzyme A)
- BRD4 (bromodomain containing 4)
- CRISP1 (cysteine rich secretory protein 1)
- CASP3 (caspase 3)
- CMKLR1 (chemerin chemokine-like receptor 1)
- ANKRD1 (ankyrin repeat domain 1)
- EPHA3 (EPH receptor A3)
- CREBZF (CREB/ATF bZIP transcription factor)
- KIR3DL1 (killer cell immunoglobulin like receptor, three Ig domains and long cytoplasmic tail 1)
- DNPH1 (2'-deoxynucleoside 5'-phosphate N-hydrolase 1)
- GOLPH3 (golgi phosphoprotein 3)
- CREBBP (CREB binding lysine acetyltransferase)
- ARL4D (ARF like GTPase 4D)
- FSTL3 (follistatin like 3)
- CTNND1 (catenin delta 1)
- EHMT1 (euchromatic histone lysine methyltransferase 1)
- ZNF783 (zinc finger protein 783)
- RALA (RAS like proto-oncogene A)
- KDELR2 (KDEL endoplasmic reticulum protein retention receptor 2)
- DNASE2 (deoxyribonuclease 2, lysosomal)
- CSN1S1 (casein alpha s1)
- ABCF3 (ATP binding cassette subfamily F member 3)
- IMPDH1 (inosine monophosphate dehydrogenase 1)
- TSPAN3 (tetraspanin 3)
- GORASP2 (golgi reassembly stacking protein 2)
- NAXD (NAD(P)HX dehydratase)
- ABCC6 (ATP binding cassette subfamily C member 6)
- KRT84 (keratin 84)
- ELSPBP1 (epididymal sperm binding protein 1)
- DNAJC2 (DnaJ heat shock protein family (Hsp40) member C2)
- PPP1R17 (protein phosphatase 1 regulatory subunit 17)
- FAM234B (family with sequence similarity 234 member B)
- CREB3L1 (cAMP responsive element binding protein 3 like 1)
- CACNB1 (calcium voltage-gated channel auxiliary subunit beta 1)
- TCERG1 (transcription elongation regulator 1)
- COASY (Coenzyme A synthase)
- JADE2 (jade family PHD finger 2)
- RRN3 (RNA polymerase I transcription factor RRN3)
- CIB2 (calcium and integrin binding family member 2)
- ASGR2 (asialoglycoprotein receptor 2)
- BEND5 (BEN domain containing 5)
- CALM1 (calmodulin 1)
- PLEKHH3 (pleckstrin homology, MyTH4 and FERM domain containing H3)
- NOP14-AS1 (NOP14 antisense RNA 1)
- POLB (DNA polymerase beta)
- ZNHIT6 (zinc finger HIT-type containing 6)
- SLC25A16 (solute carrier family 25 member 16)
- DPY19L2P2 (DPY19L2 pseudogene 2)
- APOC2 (apolipoprotein C2)
- BTC (betacellulin)
- HMGCS1 (3-hydroxy-3-methylglutaryl-CoA synthase 1)
- BCAT1 (branched chain amino acid transaminase 1)
- EDN2 (endothelin 2)
- SYPL1 (synaptophysin like 1)
- DYRK1B (dual specificity tyrosine phosphorylation regulated kinase 1B)
- CFLAR (CASP8 and FADD like apoptosis regulator)
- REX1BD (required for excision 1-B domain containing)
- GTF2E2 (general transcription factor IIE subunit 2)
- CORIN (corin, serine peptidase)
- MAPKBP1 (mitogen-activated protein kinase binding protein 1)
- DOCK2 (dedicator of cytokinesis 2)
- DPT (dermatopontin)
- PSMD9 (proteasome 26S subunit, non-ATPase 9)
- CASP2 (caspase 2)
- KNOP1 (lysine rich nucleolar protein 1)
- ARHGAP28 (Rho GTPase activating protein 28)
- TOP2A (DNA topoisomerase II alpha)
- CEACAM1 (CEA cell adhesion molecule 1)
- IDE (insulin degrading enzyme)
- ISL1 (ISL LIM homeobox 1)
- NUS1P3 (NUS1 pseudogene 3)
- ZNF79 (zinc finger protein 79)
- ACOX1 (acyl-CoA oxidase 1)
- ZNHIT2 (zinc finger HIT-type containing 2)
- DDR1 (discoidin domain receptor tyrosine kinase 1)
- COLGALT2 (collagen beta(1-O)galactosyltransferase 2)
- RECK (reversion inducing cysteine rich protein with kazal motifs)
- EDN1 (endothelin 1)
- ATP6V0E1 (ATPase H+ transporting V0 subunit e1)
- AP1M2 (adaptor related protein complex 1 subunit mu 2)

Gene list: CPC003 HA1E 6H-flavokawain b-10.0
